Gene list: ING5
Species: Homo sapiens
Database: Harmonizome dataset CM4AI KOLF21J CRISPRi Gene Perturbation Atlas
Description: inhibitor of growth family, member 5. The protein encoded by this gene is similar to ING1, a tumor suppressor protein that can interact with TP53, inhibit cell growth, and induce apoptosis. This protein contains a PHD-finger, which is a common motif in proteins involved in chromatin remodeling. This protein can bind TP53 and EP300/p300, a component of the histone acetyl transferase complex, suggesting its involvement in TP53-dependent regulatory pathway. [provided by RefSeq, Jul 2008] (NCBI Entrez Gene Database, 84289)
Set type: gene perturbation
Association: gene-gene perturbation associations by differential expression of gene A following perturbation of gene B
Measurement: gene expression by RNA-seq

Increased expression (265):
CD274, PTP4A1, PRAM1, TLR5, DHH, EPX, CYP4Z1, TDRD9, SHISA7, CHAT, ANKRD7, DNAJC22, FOSB, HSD17B13, ADGRE3, NANOS3, ZNF98, CXCR2, CPSF4L, KLF2, MAP1LC3C, GBA3, CD300A, LGI1, BFSP2,
ASCL2, PASD1, TMC3, KY, TSPAN1, DHRS9, TRIML1, DRC5, ART4, CNGA4, BNC1, TSHZ1, GABRA6, GRXCR2, GJB5, TWIST1, SIGLECL1, HORMAD2, MGAM2, BTC, TMEM176A, AREG, MYO1G, SSTR4, C1GALT1C1L,
MS4A15, LRRC10B, TMEM121, ALX1, TNS4, KHDC3L, CLEC5A, SFTPB, S100A3, DIRAS2, LGALS9, ARHGEF15, PRDM12, PTGFR, TRPV6, ADAMTSL5, IL2RG, DLL4, LOC124906892, SYT15, HNF1B, PCDHGC4, NPIPB8, LRRC71, STARD6,
ARHGAP15, IL1R2, SBSN, EXOC3L1, MLANA, C10orf53, DNAAF1, COXFA4L2, CATSPERZ, ALKAL1, ERVW-1, PTH1R, C3AR1, RAG2, CLDN16, ALX4, MGAT4D, INSRR, FAP, C4orf17, PCDHB11, TLE6, DMP1, PCDHA3, IL12RB1,
FAM3D, NRN1, WEE2, GPR75, TEX101, TNFRSF17, WNT11, MIA, AWAT2, AWAT1, NHLRC1, FAM162B, ZIC4, LRIT1, CKM, OLAH, C3orf80, GPR55, OR3A1, ARR3, TDRD10, NPBWR1, POU2AF1, SHISA8, LMOD2,
COX7B2, OR52K1, MUC13, IL40, AQP6, AQP4, BMX, TFAP2A, NACA2, FNDC8, TMEM132E, CH25H, MRLN, CST9, EHF, FATE1, ISL1, PCDH19, OTOP3, TRHR, PRTN3, DND1, ORM2, SLC25A31, CASQ1,
FAM151A, ZPBP, GOLGA8K, TP63, HTR1B, FBXO40, KLK5, FSHR, LRRC15, UTS2R, UTS2B, PTPN20, CTXN2, AMN, GFRAL, ART1, TBC1D26, ABCA13, TMEM88, TAS2R46, HEPACAM, TEX35, A1CF, OR56B1, MLC1,
LAMP5, FOXP3, SNTN, C5AR2, PRSS55, PGM5, KCNJ16, CACNG3, CHRDL2, CHRFAM7A, ASCL5, MTCH1, CYP2J2, HJV, PSPN, CFAP54, BCAN, ANKMY1, TEKT3, TMEM201, WDR44, SLC31A2, IGSF3, AAR2, NFE2,
MUSTN1, SLC34A2, MYOCOS, SVOP, OR6A2, MGARP, RUFY4, ENPP6, SOWAHD, CPM, SERPINE2, STEAP3, BICC1, CTDSP2, NALCN, FAM91A1, SLC12A8, NME3, ENC1, NDN, FN3KRP, MED9, NHSL1, CATSPERE, IFRD2,
PRDM6, TMPRSS6, TBC1D5, SNRNP35, CDK8, VN1R1, JARID2, P2RY11, AKAP3, FST, DCUN1D1, TMEM135, MRPL32, TBC1D20, SULT1A1, VCL, TSPAN12, UBE2L6, RNF135, GRIP1, MEGF8, CLCN4, DAB2, IFT38, RHNO1,
PIGV, COPS9, SIRPA, SENP6, NOL4, AGAP9, POLE, BAD, ACTC1, KLHL2, HMGA2, ABCB5, CDC25C, JPH1, PRKN

Decreased expression (102):
SBK2 FGF16 LINC02798 ANKRD63 IGFBP7 SERPINA5 OR52H1 CTRL SPINK6 RASL10A ALOX15B KCNH3 NOXO1 SLCO1C1 METTL24 MUSK FBXW9 CYSRT1 HIPK4 RPH3A ACTL8 EVI2A GREP1 SYT5 ACP7
TSPAN16 NYX PRH2 NR5A1 ACSL6 IRF8 OVOL3 GDPD3 SLC35D3 ABCA2 RELL2 ZNF561 NUCKS1 PLA2G12A CCDC192 AASS SRPK2 UMPS NPPC NR1I2 OR1F1 IFFO1 BID MAP3K3 DNAJC2
DMAC2L PDIK1L RAPGEF5 LHFPL3 TIAM1 KRTCAP3 PPP3CA FAM149B1 CEP152 ZCCHC18 RTP1 HYPK TTLL9 ZNF750 RAC2 PLXDC1 AHNAK2 VASH1 ERMP1 STXBP6 KCNN2 GRM7 FAM13B UBL3 RBIS
AKR1C1 FOXO6 H2BC17 GLTP SH2D5 FNBP1 SORCS1 NDUFS5 ANXA11 TCHP ADAM15 ZSWIM8 PVALB HS3ST3A1 TIPRL PLEKHA4 LRRC3 POLK ABCA1 JPT2 NUCB1 RYR2 ARSD HCN3 HS3ST4
CHRNA5 QTRT1
